Gene list: K562 ROXADUSTAT 1ΜM 24H
Species: Homo sapiens
Database: Enrichr library Sciplex Drug Perturbation Signatures 2025
Set type: genes differentially expressed after treatment with a drug or compound
Resource: https://jaspar.elixir.no/

Up-regulated or higher (500):
VRK1, ARG2, HLA-E, WRN, ORC4, COL1A2, MANBA, WASL, MOB1B, CHD1, NDRG2, OGA, UBE2I, TMED9, RHOBTB3, TMCC1, FAM117A, KIF5B, RAB1A, CCDC12, TAX1BP1, ERV3-1, PTPN7, TXNIP, PSMD5,
ZSWIM7, CUX1, GTF2IRD1, SAE1, HELLS, PLEKHA5, ARFGAP3, SUPT6H, SPATS2, ITPR1, SIRAL2, CLOCK, OARD1, UXS1, AK1, KMT2E, CHST11, KMT2A, HNRNPLL, GAPVD1, STK24, FOXP1, MAP3K5, PCSK6, CNNM2,
R3HDM2, CALN1, AFTPH, STARD3NL, CAPZA1, KLHL22, ZFAND3, ITGA2B, HBG1, RHD, SRPK2, EPC1, SETX, NR2F2, ATM, GIGYF2, ZNF644, EIF3A, TRAP1, ATXN2L, BCR, KIF13B, UBE2H, TTC28, XRRA1,
LCOR, ANLN, RLF, TMEM63A, GPC5, MATR3, ESYT1, AFG2A, ASXL2, INSIG1, GPR107, BMP2K, PDXK, UBE3C, GDI2, ARMC8, CRADD, ZDHHC14, PKM, CSTF3, PEAK1, B4GALT5, SEC24D, RABGAP1L, SQSTM1,
BCAS3, UBE2E1, TFPI, DDX55, SKA2, ELOA, EZH2, GALNT15, CRTC1, CDC42BPA, KPNA6, WDR26, MACO1, DCAF6, RCOR1, MICAL3, MGME1, MYL4, CCNI, RPLP0, EIF4B, CMSS1, KDM4B, RAB11FIP3, DENND1A,
CSTPP1, MEIOB, MZF1, AIG1, ERBIN, GATA3, EXOC6, RAB11A, SNRPA1, GNGT1, LDHA, GATAD2A, RPS6, TANC2, PARD6B, BICD1, ARID1A, P4HA1, ADGRL1, SLC44A5, TRIM37, B3GALNT2, JMJD1C, BCL7A, GET3,
ADGRE5, ADGRV1, ISYNA1, MARCHF5, FAM193B, UBR5, HBZ, GTF3C1, TGFB1, TOP1, MCU, RPRD1A, ROCK2, VDAC3, LSM14A, MTDH, RSRP1, TULP4, PSD4, NPAT, SORBS1, NRBP1, XPO7, PPP1R13L, ZCCHC7,
PPARGC1B, RAD51B, DLK1, EXT2, CDH12, GALNT5, RTN3, GLG1, BAZ2A, ASCC1, HIP1, NPEPPS, SPRED1, LPIN1, PLEC, SAMD4A, ACACA, ANAPC16, MND1, INTS6L, VAV1, GINS1, ATP6V1H, ALDOC, MAP3K1,
TAOK3, PLEKHM1, CCAR1, MFSD12, TFRC, CLTC, CUL3, MYO1D, HBS1L, CDK19, KRT18, KIFC3, GOLGA3, ACTG1, HERC4, ACSS2, PRAME, ZNF804B, BPTF, BNIP3, RORA, KANSL1, EHBP1L1, TUT4, CD55,
SREBF2, TIAM2, VTI1A, FDPS, KAZN, RHCE, GRAP2, VDAC2, NVL, DYM, FAM168A, PTPRA, ITCH, DOCK9, HIRA, GMPR, ABL1, GNB1, WWP1, AP2B1, EIF4G3, TMEM131L, ZNF33A, LATS1, ABHD5,
LMBR1, PDE7A, TNFRSF1B, SSR1, PARD3, YES1, PTGES2, KCNQ5, ARID3A, UFD1, UNC13D, FOXJ3, DCAF7, TSC22D4, MCM3AP, PTH2R, ANGPT1, RFX3, PRIM2, AGPAT4, TNRC6B, SPTA1, NUDT5, CMIP, UBE2K,
TMEM267, RNF138, RBM4B, CAMKMT, ABHD2, AARS1, DYRK1A, JARID2, PIGU, COP1, IPO11, ELAPOR2, TMEM131, YWHAE, GABPB2, WDR62, SLC2A13, ACTN1, U2SURP, ERC1, NR6A1, PRKRIP1, SSBP2, RFWD3, MYO19,
HM13, POM121, NAP1L4, IDI1, FASTKD1, NUP155, CCND2, MARK3, GNA13, SETD5, KRI1, MAVS, FLVCR1, DLGAP5, ANKS6, SLC10A7, RYBP, CCDC32, CAAP1, SOS1, UBAP2, CYCS, PI4KA, PLCB1, GSE1,
CASS4, XRCC6, ZEB2, RGS20, LRIG2, ERI3, ADAR, RO60, NGLY1, ST6GAL1, RBM19, VPS35, ANTXR2, ACTR3C, XPO6, GCLM, BCL2L13, CCNC, ITGA5, TIMM29, SAMD8, SLC25A43, ELOVL6, CDK1, MPHOSPH8,
USP48, ZSWIM6, MINDY2, SRRM1, CAB39, TACC1, UFL1, CEP57, FBXW7, MEF2A, STAG2, CD58, KIF20B, ZMYM4, SSH2, PHF20, SEC14L1, LRBA, RNF111, E2F3, UGGT2, EPB41, MTHFD1, IGSF1, SORT1,
BAG6, CELF1, RAB5A, SLAIN2, ANK3, SMYD3, TRPC1, WEE1, CPED1, ELOVL7, DOCK2, NUP54, NCOA1, RNF216, PPP6R2, USP54, WWP2, KIAA0232, SUSD1, MAPKAPK2, NSUN6, ARHGAP35, ZNF83, CDC5L, DPEP2,
DDX17, SATB2, RAP1B, LYN, WT1, PCM1, EVI5, ESYT2, TGFBR1, SFXN5, SCMH1, FNIP2, FBXO42, IDE, NEDD4, PSMA1, DCTN4, DAPK3, SLC25A15, PICALM, RSL1D1, AKAP10, DCUN1D2, YIF1B, IGFBP4,
RIC1, TPM4, SORCS1, DSTYK, SEPTIN6, ECD, PTRH2, ANK1, RNGTT, SLC29A2, HDAC4, CCDC125, MICU1, GRSF1, SURF4, LEPROT, ATXN7L1, ABCB10, EHD1, CA8, DLGAP3, SLC25A2, ESRRB, ZFP36L1, EML4,
SFMBT2, SDCCAG8, CREM, GRINA, STEAP1B, RICTOR, LAPTM4B, STRBP, RIOK3, SMC5, NFATC2IP, SIRT7, LUC7L, KAT6A, VWDE, PRR14L, SEC31A, CHPT1, DENND4C, TRMT1L, RPL10A, SENP1, NUP160, STAT3, IQCK,
CADM2, SLC25A37, GOLGA4, DAAM1, CLEC16A, KIF15, HNRNPH1, DNAJC5, RAP1A, ARHGAP6, PABPC1, THOC1, LOC112694756, WAPL, GPBP1, ZMPSTE24, IL12RB2, RAB31, NFIA, JUP, PUS7, CUL1, P2RX1, KCMF1, NIPBL

Down-regulated or lower (498):
ABCA7, ABCC5, ABCF1, ABL2, ACAP2, ACOD1, ACSL3, ACTN4, ACTR2, ADCY7, ADNP, AFF1, AGAP1, AGFG1, AGO3, AHNAK, AKAP11, AKAP9, AKIRIN1, ALDH1A2, AMBRA1, ANAPC10, ANAPC5, ANKRD11, ANKRD12,
ANO10, AP3B1, ARFGEF1, ARHGAP17, ARHGEF2, ARID1B, ARID2, ARID4B, ARIH1, ARL15, ARL6IP6, ARPC2, ASAP1, ASCC3, ASH1L, ASPH, ASPM, ATF5, ATF6, ATP11B, ATP13A2, ATP2A2, ATP5MG, BLM, BLTP2,
BRD4, BSG, BTBD7, BZW2, CAPN2, CAPRIN1, CARD11, CBX5, CCDC57, CCDC91, CCT6A, CDC27, CDK8, CDYL, CENPE, CENPF, CEP152, CEP350, CFAP299, CFDP1, CFLAR, CHCHD3, CHD4, CHD9, CKAP5,
CLIP1, CLNS1A, CMBL, COPB2, COPS2, CREB3L1, CRPPA, CRTC3, CSE1L, CTBP2, CTNNB1, CTSC, CUL4A, DCAF10, DCAF17, DDX52, DDX54, DGCR8, DHX9, DIAPH3, DLG1, DLGAP4, DNA2, DNAJC11, DNMT1,
DOCK8, DOT1L, DPP8, DROSHA, ECM1, ECPAS, EDARADD, EEA1, EFTUD2, EIF1AX, EIF2AK2, EIF2S2, EIF3M, EIF4G1, EIF4G2, EIF5, ELL, ELP3, ELP4, EMC3, EMSY, ENOX2, EPC2, ESRRA, EXOC4,
FAF1, FARS2, FBXL13, FBXL20, FCHSD2, FHIT, FLNA, FLT1, FMNL3, FNBP4, FNDC3B, FOXK2, G3BP1, G3BP2, GALK2, GART, GDPD1, GFPT1, GGA2, GGA3, GLYR1, GMDS, GMPS, GNAQ, GNB2,
GNL2, GOLGB1, GON4L, GPAT4, GPATCH4, GPC6, GTF2F2, GTF2H1, GTF3C2, H2BC11, H2BC8, HBG2, HDAC2, HDGF, HDLBP, HEATR1, HECTD1, HELB, HERC2, HMGCR, HNRNPC, HNRNPD, HNRNPK, HNRNPM, HNRNPUL1,
HSP90AA1, HSPA4, HSPA5, HSPA9, HUWE1, IARS1, IGF2R, IKBIP, IL10RB, ILF3, IMMP2L, INTS1, INTS8, IPO7, IQGAP1, IREB2, ITFG1, ITGB1, ITGB3BP, JAK1, KANK2, KAT2B, KCTD20, KDM2A, KDM5A,
KDM5B, KHDC4, KIAA0319L, KIF14, KIF2A, KLHDC4, KMT2C, KNL1, KRIT1, LARP1, LARP4, LARS1, LBR, LIMS1, LMNA, LPCAT3, LRPPRC, LRRC41, LSM4, LYPLA1, MACF1, MACROD1, MAML2, MAN1A1, MAN1A2,
MAP1B, MAPK6, MAPKAP1, MARCHF7, MCM4, MCM9, MED13, METTL16, MFHAS1, MGA, MGAT5, MKI67, MKLN1, MLLT10, MLXIP, MPZL1, MTCH2, MTHFD1L, MTOR, MUSK, MYCBP2, MYO9B, MZT2A, N4BP1, NAA15,
NAA25, NAA35, NADK, NCBP1, NDUFS4, NEB, NEBL, NEK1, NETO2, NFX1, NIPSNAP2, NKTR, NLN, NMU, NNT, NOL8, NOSTRIN, NPC1, NPHP4, NRF1, NUBPL, NUFIP2, NUMB, NUP98, NUS1,
NUSAP1, OCIAD1, ODR4, OGDH, P4HB, PAFAH1B1, PAICS, PAN3, PARN, PBRM1, PCMT1, PCMTD1, PDCD11, PDE8A, PDIA3, PDPR, PHGDH, PIKFYVE, PIP4K2A, PITPNA, PITPNB, PKIB, PLEKHB2, PLIN4, POLA1,
PPA1, PPA2, PPIB, PPM1G, PPP6R3, PREPL, PRKAR1B, PRKAR2A, PRKCA, PRKCB, PRKCSH, PRKDC, PRMT3, PROC, PRR16, PRRC2B, PRRC2C, PSEN1, PSMA3, PSMC2, PSMD11, PSMD14, PTDSS1, PTGER3, PTK2B,
PUM1, QSER1, R3HDM1, RAB21, RAB28, RAB7A, RAD9A, RANBP1, RBM15, RBM25, RBM26, RCC1, RCC2, RDX, RELN, RFESD, RHAG, RHBDD2, RMND1, RNASE3, RNF213, RPL11, RPL18, RPL27A, RPL30,
RPL34, RPL36, RPL8, RPLP1, RPRD2, RPS17, RPS2, RPS21, RPS27A, RPS8, RPS9, RUBCN, RUFY1, RUFY2, S100PBP, SAFB2, SAR1B, SCD, SCN9A, SEC13, SELENOI, SEMA3A, SENP5, SENP7, SERINC3,
SERPINA2, SESN2, SET, SETD2, SFPQ, SH3GL1, SIRT1, SLC25A1, SLC25A21, SLC2A3, SLC38A1, SLC38A2, SLC43A3, SLC9A1, SMAP2, SMARCA4, SMC1A, SMC6, SMURF1, SNAP29, SND1, SNRPD2, SNX3, SOD2, SON,
SPAG9, SPIDR, SPTAN1, SRP72, SRRM2, SRSF10, SSB, ST3GAL2, ST3GAL3, STAM, SUCLG2, SUSD6, SYNGR2, SYNRG, TAF1, TAF15, TAF4B, TASOR, TBC1D5, TFCP2, TMBIM6, TMEM181, TMEM209, TMEM43, TMEM44,
TMOD1, TMOD3, TMPO, TMSB10, TNFAIP8, TNPO2, TNPO3, TPM3, TPR, TPT1, TRA2B, TRAPPC12, TRIM25, TRIM27, TRIM66, TSLIG1, TSPAN14, TTC1, TTC17, TTC7B, TTF2, TTLL4, TUBB, TXNDC11, UBA2,
UBAC2, UBAP2L, UBB, UBE2G2, UBE2L3, UBE3A, UBE4B, UBN2, UBR3, UBR4, UBXN2A, UBXN4, UPF1, UPF3B, USP15, USP25, USP34, USP45, USP8, VAPA, VARS1, VHL, VPS13A, VPS13D, VPS35L,
VTA1, VWA8, WDHD1, WDR12, WDR33, WDR44, XPO5, XPOT, XRCC5, YWHAB, ZC3H13, ZC3HAV1, ZCCHC10, ZFPM2, ZKSCAN1, ZMYM2, ZNF106, ZNF260, ZNF367, ZNF496, ZNF518A, ZNF592, ZNF609
